Gene set: CPC006 HA1E 24H-ym-155-0.31
Species: Homo sapiens
Database: Enrichr library LINCS L1000 Chem Pert
Set type: genes differentially expressed after treatment with a drug or compound
Resource: https://clue.io/

Up-regulated or higher (127):
- ABHD6 (abhydrolase domain containing 6, acylglycerol lipase)
- ADAMTS7 (ADAM metallopeptidase with thrombospondin type 1 motif 7)
- ADH5 (alcohol dehydrogenase 5 (class III), chi polypeptide)
- AFF1 (ALF transcription elongation factor 1)
- ALG8 (ALG8 alpha-1,3-glucosyltransferase)
- ASB4 (ankyrin repeat and SOCS box containing 4)
- ATP5F1D (ATP synthase F1 subunit delta)
- ATXN10 (ataxin 10)
- AURKA (aurora kinase A)
- BAIAP2 (BAR/IMD domain containing adaptor protein 2)
- BCL10 (BCL10 immune signaling adaptor)
- BSPRY (B-box and SPRY domain containing)
- CA4 (carbonic anhydrase 4)
- CAPG (capping actin protein, gelsolin like)
- CD44 (CD44 molecule (IN blood group))
- CLIP1 (CAP-Gly domain containing linker protein 1)
- COCH (cochlin)
- COPS8 (COP9 signalosome subunit 8)
- CPD (carboxypeptidase D)
- CPNE6 (copine 6)
- CPOX (coproporphyrinogen oxidase)
- CPPED1 (calcineurin like phosphoesterase domain containing 1)
- CSNK1A1 (casein kinase 1 alpha 1)
- DICER1 (dicer 1, ribonuclease III)
- DIMT1 (DIM1 rRNA methyltransferase and ribosome maturation factor)
- DNASE1L2 (deoxyribonuclease 1 like 2)
- DPYSL4 (dihydropyrimidinase like 4)
- DSN1 (DSN1 component of MIS12 kinetochore complex)
- DTNA (dystrobrevin alpha)
- DUSP11 (dual specificity phosphatase 11)
- EHD2 (EH domain containing 2)
- ENDOU (endonuclease, poly(U) specific)
- FLJ42627 (uncharacterized LOC645644)
- FSCN1 (fascin actin-bundling protein 1)
- GINS3 (GINS complex subunit 3)
- GLRX (glutaredoxin)
- HACL2 (2-hydroxyacyl-CoA lyase 2)
- HAVCR1 (hepatitis A virus cellular receptor 1)
- HDAC6 (histone deacetylase 6)
- HIGD1B (HIG1 hypoxia inducible domain family member 1B)
- HIGD2A (HIG1 hypoxia inducible domain family member 2A)
- HSP90B1 (heat shock protein 90 beta family member 1)
- HSPH1 (heat shock protein family H (Hsp110) member 1)
- HUNK (hormonally up-regulated Neu-associated kinase)
- HUS1 (HUS1 checkpoint clamp component)
- IDS (iduronate 2-sulfatase)
- IRS4 (insulin receptor substrate 4)
- ITGA2B (integrin subunit alpha 2b)
- ITGA7 (integrin subunit alpha 7)
- ITGB4 (integrin subunit beta 4)
- ITIH4 (inter-alpha-trypsin inhibitor heavy chain 4)
- KCND3 (potassium voltage-gated channel subfamily D member 3)
- KCNJ12 (potassium inwardly rectifying channel subfamily J member 12)
- KDM4A (lysine demethylase 4A)
- KIF15 (kinesin family member 15)
- KLHL22 (kelch like family member 22)
- KLHL26 (kelch like family member 26)
- KLHL35 (kelch like family member 35)
- KRT4 (keratin 4)
- LAMA1 (laminin subunit alpha 1)
- LAMP2 (lysosome associated membrane protein 2)
- LILRA2 (leukocyte immunoglobulin like receptor A2)
- LILRB3 (leukocyte immunoglobulin like receptor B3)
- LMO4 (LIM domain only 4)
- LMX1B (LIM homeobox transcription factor 1 beta)
- LRP3 (LDL receptor related protein 3)
- MAPRE3 (microtubule associated protein RP/EB family member 3)
- MARS1 (methionyl-tRNA synthetase 1)
- MDN1 (midasin AAA ATPase 1)
- MELK (maternal embryonic leucine zipper kinase)
- MPZL1 (myelin protein zero like 1)
- MSX1 (msh homeobox 1)
- NAP1L1 (nucleosome assembly protein 1 like 1)
- NASP (nuclear autoantigenic sperm protein)
- NEU2 (neuraminidase 2)
- NPHS1 (NPHS1 adhesion molecule, nephrin)
- NPM1 (nucleophosmin 1)
- NPRL3 (NPR3 like, GATOR1 complex subunit)
- NPTN (neuroplastin)
- NR0B1 (nuclear receptor subfamily 0 group B member 1)
- NR0B2 (nuclear receptor subfamily 0 group B member 2)
- NREP (neuronal regeneration related protein)
- NRIP3 (nuclear receptor interacting protein 3)
- NRXN2 (neurexin 2)
- NRXN3 (neurexin 3)
- NUDT21 (nudix hydrolase 21)
- OGT (O-linked N-acetylglucosamine (GlcNAc) transferase)
- OR7A5 (olfactory receptor family 7 subfamily A member 5)
- PATJ (PATJ crumbs cell polarity complex component)
- PAX4 (paired box 4)
- PCSK2 (proprotein convertase subtilisin/kexin type 2)
- PGGT1B (protein geranylgeranyltransferase type I subunit beta)
- PID1 (phosphotyrosine interaction domain containing 1)
- PKIG (cAMP-dependent protein kinase inhibitor gamma)
- PLCE1 (phospholipase C epsilon 1)
- PPFIBP2 (PPFIB scaffold protein 2)
- PPIA (peptidylprolyl isomerase A)
- PPP2R3B (protein phosphatase 2 regulatory subunit B''beta)
- PPP2R5C (protein phosphatase 2 regulatory subunit B'gamma)
- PRKD3 (protein kinase D3)
- PROM1 (prominin 1)
- PRPF18 (pre-mRNA processing factor 18)
- PTMA (prothymosin alpha)
- RGS9 (regulator of G protein signaling 9)
- SYNRG (synergin gamma)
- SYTL2 (synaptotagmin like 2)
- TAF4 (TATA-box binding protein associated factor 4)
- TAPBPL (TAP binding protein like)
- TBC1D1 (TBC1 domain family member 1)
- TBXA2R (thromboxane A2 receptor)
- TCP10L (t-complex 10 like)
- TG (thyroglobulin)
- TGFB2 (transforming growth factor beta 2)
- TLCD3A (TLC domain containing 3A)
- TLL2 (tolloid like 2)
- TMEM106C (transmembrane protein 106C)
- TMEM156 (transmembrane protein 156)
- UBR7 (ubiquitin protein ligase E3 component n-recognin 7)
- UCP3 (uncoupling protein 3)
- WASHC3 (WASH complex subunit 3)
- WSB1 (WD repeat and SOCS box containing 1)
- ZNF33B (zinc finger protein 33B)
- ZNF407 (zinc finger protein 407)
- ZNF492 (zinc finger protein 492)
- ZNF512B (zinc finger protein 512B)
- ZWILCH (zwilch kinetochore protein)
- ZWINT (ZW10 interacting kinetochore protein)

Down-regulated or lower (142):
ABCC3 ABCD1 ABCF3 ABHD5 ACADL ACTN4 ADCK2 ADGRB3 ADGRF5 ADO AKAP1 AKAP10 AMZ2 AP3S2 APBA3 APBB2 APOC2 ARHGAP25 ARL3 ARRB2 ASAP3 ATF7IP ATP6V1D ATXN7L1 BABAM2
BID BORA BRD4 BTC C14orf93 CACNB1 CALM3 CAPNS1 CAPRIN1 CBLB CCL18 CCR10 CD47 CD7 CD86 CDH2 CDSN CEBPB CEBPD CEP135 CEP170 CHD7 CIB2 CLDN18 CLEC7A
CLN3 CNOT8 COL8A1 COPB2 COPZ2 CREB1 CRNN CXCR3 CYP1A1 DCHS1 DDX3X DENR DEPDC5 DHRS2 DHRS7B DICER1 DRAP1 DSCR4 DTNB EGFR ELAVL4 EPHB1 EPO ESPL1 ESRRA
ESS2 EVA1B FAM117A FAM193A FBXW4P1 FGA FGFR1 FH FLT1 FMO2 FOXO1 FOXO4 FTSJ1 FXR1 GAB2 GDI2 GFOD1 GUK1 H2BC8 H4C4 HCG4 HEBP1 HHEX HIKESHI HLF
HLTF KDSR KIFBP KIT LINC00574 LYRM1 MAP3K4 MAP4K4 MAPKAPK2 MIR9-1HG MISP MUC1 MYDGF NGRN NUP133 NUS1P3 OXCT1 PLEKHJ1 PLSCR1 POP4 PRB1 PRKAR1B PTGS1 PTK2B PVRIG
RAB4A RBM48 RECK RSRP1 SCP2 SESN1 SIRAL2 SIRT5 SKP1 SPDEF TEX41 TLE1 TMED10 TMEM248 TP53BP1 TRIM2 TXNL4B
